Organism: Homo sapiens
Source: PTMsigDB
Category: sites that change under a treatment, curated by PhosphoSitePlus

Proteins with sites that go down (8):
- AKT1 (AKT serine/threonine kinase 1): S473 down; PMID 21965657, 25918246
- RPS6KB1 (ribosomal protein S6 kinase B1): T412 down; PMID 21965657, 24081491, 24652283, 25587030
- AKT1S1 (AKT1 substrate 1): S183 down; PMID 21659604, 26876939
- MTOR (mechanistic target of rapamycin kinase): S2481 down; PMID 20022946, 21965657
- MYC (MYC proto-oncogene, bHLH transcription factor): S62 down; PMID 21659604, 25438055
- EIF4EBP1 (eukaryotic translation initiation factor 4E binding protein 1): T46 down; T37 down; PMID 20022946, 21659604, 25587030
- MAF1 (MAF1 negative regulator of RNA polymerase III): S75 down; S60 down; S68 down; PMID 20516213, 21659604
- RPS6 (ribosomal protein S6): S235 down; S236 down; PMID 24081491, 25918246, 25587030

Signature: TORIN1
